Organism: Homo sapiens
Source: Harmonizome dataset CMAP Signatures of Differentially Expressed Genes for Small Molecules
Set type: small molecule perturbation
Association: gene-small molecule associations by differential expression of gene following small molecule perturbation
Measurement: gene expression by microarray

Increased expression (100):
KREMEN2, AKAP13, SORT1, TRIM3, FOSL2, HPS1, SLC15A2, SYBU, PHF20, PITX2, CENPT, HSF1, ADAM22, CABIN1, EHMT2, XK, ARFGEF2, TEP1, ASPHD1, PLAGL1, GGA1, UTRN, EXOG, RGS10, HERC6,
GASK1B, PSG6, PRKD3, AKT2, ANKFY1, LOC390998, PLXNA1, MCL1, SMG7, LRFN3, MTHFD2L, SLC7A8, SYK, ZNF639, EGR3, C1QTNF3, LZTR1, DSC2, ATP11A, RAB35, POLL, USB1, UTP25, STK38L, PPP2R5B,
MDM2, ITPR1, RUNX1, GALC, STAT1, RPGRIP1L, PPFIBP1, SOCS6, GMIP, MAPKAPK5-AS1, MPP2, ZFYVE9, BCL2L11, RLN1, SCAPER, ALS2CL, TENM4, KLHL29, PSMD11, TMSB15A, TASL, PSG9, IFT27, RAB6A, ZNF329,
WDR59, AR, RNF126P1, SKP2, IFT54, RRP12, IDI2-AS1, EPB41L1, ICA1, ZFP37, B3GNT3, PDK2, ATRNL1, VPS50, ZBTB1, ADGRL1, IL6ST, ERCC2, F3, TTBK2, CNGB3, SYNE3, H2BC4, CBX7, OTUD4

Decreased expression (97):
- AAAS (aladin WD repeat nucleoporin)
- ABCC6 (ATP binding cassette subfamily C member 6)
- ADGRE5 (adhesion G protein-coupled receptor E5)
- ALOX12P2 (arachidonate 12-lipoxygenase pseudogene 2)
- ARHGEF16 (Rho guanine nucleotide exchange factor 16)
- ARHGEF17 (Rho guanine nucleotide exchange factor 17)
- C11orf68 (chromosome 11 open reading frame 68)
- CAPN15 (calpain 15)
- CASZ1 (castor zinc finger 1)
- CCDC25 (coiled-coil domain containing 25)
- CCDC68 (coiled-coil domain containing 68)
- CEBPA (CCAAT enhancer binding protein alpha)
- CFD (complement factor D)
- CGREF1 (cell growth regulator with EF-hand domain 1)
- CHST12 (carbohydrate sulfotransferase 12)
- CIDEC (cell death inducing DFFA like effector c)
- CLDN4 (claudin 4)
- CLSPN (claspin)
- CORO2A (coronin 2A)
- CRY2 (cryptochrome circadian regulator 2)
- CSTA (cystatin A)
- CYP1A1 (cytochrome P450 family 1 subfamily A member 1)
- CYP20A1 (cytochrome P450 family 20 subfamily A member 1)
- DFFB (DNA fragmentation factor subunit beta)
- DIP2A (DIP2 acetate--CoA ligase A)
- DNAJB2 (DnaJ heat shock protein family (Hsp40) member B2)
- DRC8 (dynein regulatory complex subunit 8)
- DSCAM (DS cell adhesion molecule)
- DUSP8 (dual specificity phosphatase 8)
- DYNC2H1 (dynein cytoplasmic 2 heavy chain 1)
- EDC4 (enhancer of mRNA decapping 4)
- EPHA4 (EPH receptor A4)
- FIP1L1 (factor interacting with PAPOLA and CPSF1)
- FMO4 (flavin containing dimethylaniline monoxygenase 4)
- FOXRED2 (FAD dependent oxidoreductase domain containing 2)
- GIT1 (GIT ArfGAP 1)
- GLCE (glucuronic acid epimerase)
- GPATCH3 (G-patch domain containing 3)
- GPRASP1 (G protein-coupled receptor associated sorting protein 1)
- GTF3C5 (general transcription factor IIIC subunit 5)
- HGSNAT (heparan-alpha-glucosaminide N-acetyltransferase)
- HS1BP3 (HCLS1 binding protein 3)
- IMPDH1 (inosine monophosphate dehydrogenase 1)
- IPO13 (importin 13)
- IRF9 (interferon regulatory factor 9)
- KAT2A (lysine acetyltransferase 2A)
- KDM7A (lysine demethylase 7A)
- KIAA0894
- LIG4 (DNA ligase 4)
- LOC100272216
- LRCH3 (leucine rich repeats and calponin homology domain containing 3)
- LRIG1 (leucine rich repeats and immunoglobulin like domains 1)
- MAFB (MAF bZIP transcription factor B)
- MAN2B1 (mannosidase alpha class 2B member 1)
- MDM4 (MDM4 regulator of p53)
- MICAL1 (microtubule associated monooxygenase, calponin and LIM domain containing 1)
- MINDY3 (MINDY lysine 48 deubiquitinase 3)
- MTA2 (metastasis associated 1 family member 2)
- NAIP (NLR family apoptosis inhibitory protein)
- NLK (nemo like kinase)
- P2RY6 (pyrimidinergic receptor P2Y6)
- PAQR6 (progestin and adipoQ receptor family member 6)
- PGP (phosphoglycolate phosphatase)
- POLR1HASP (POLR1H antisense, pseudogene)
- PRAF2 (PRA1 domain family member 2)
- PROCR (protein C receptor)
- RAD54L (RAD54 like)
- RBL1 (RB transcriptional corepressor like 1)
- REEP4 (receptor accessory protein 4)
- RPAP2 (RNA polymerase II associated protein 2)
- RPS17P5 (ribosomal protein S17 pseudogene 5)
- SCD5 (stearoyl-CoA desaturase 5)
- SEMA4D (semaphorin 4D)
- SETD1A (SET domain containing 1A, histone lysine methyltransferase)
- SLC25A22 (solute carrier family 25 member 22)
- SLC36A1 (solute carrier family 36 member 1)
- SLC38A10 (solute carrier family 38 member 10)
- SLC8B1 (solute carrier family 8 member B1)
- SMA4
- SMARCAL1 (SNF2 related chromatin remodeling annealing helicase 1)
- SMPDL3B (sphingomyelin phosphodiesterase acid like 3B)
- SNAPC2 (small nuclear RNA activating complex polypeptide 2)
- SPIDR (scaffold protein involved in DNA repair)
- TAF4B (TATA-box binding protein associated factor 4b)
- TFAP4 (transcription factor AP-4)
- THAP7 (THAP domain containing 7)
- TMEM115 (transmembrane protein 115)
- TMEM62 (transmembrane protein 62)
- TRIP10 (thyroid hormone receptor interactor 10)
- UNC119 (unc-119 lipid binding chaperone)
- UNKL (unk like zinc finger)
- WDR4 (WDR4 tRNA N7-guanosine methyltransferase non-catalytic subunit)
- XRCC3 (X-ray repair cross complementing 3)
- YJU2B (YJU2 splicing factor homolog B)
- ZBTB22 (zinc finger and BTB domain containing 22)
- ZNF721 (zinc finger protein 721)
- ZNF787 (zinc finger protein 787)

Gene set: estradiol-988
